GSE137702 2 V 4 SELINEXOR HUMAN
Homo sapiens, Enrichr library RummaGEO DrugPerturbations 2025

Study: GSE137702
Set type: genes differentially expressed after treatment with a drug or compound
Resource: https://rummageo.com/

Up-regulated or higher (11):
- ARRDC3 (arrestin domain containing 3)
- DDIT3 (DNA damage inducible transcript 3)
- LHX3 (LIM homeobox 3)
- MGAM (maltase-glucoamylase)
- SESN2 (sestrin 2)
- SLC43A2 (solute carrier family 43 member 2)
- SLC44A2 (solute carrier family 44 member 2 (CTL2 blood group))
- TRPM4 (transient receptor potential cation channel subfamily M member 4)
- XPO1 (exportin 1)
- ZNF625 (zinc finger protein 625)
- ZNF844 (zinc finger protein 844)

Down-regulated or lower (37):
- FEN1 (flap structure-specific endonuclease 1)
- XPO5 (exportin 5)
- PRKDC (protein kinase, DNA-activated, catalytic subunit)
- WDR76 (WD repeat domain 76)
- DKC1 (dyskerin pseudouridine synthase 1)
- SLC25A15 (solute carrier family 25 member 15)
- NAA10 (N-alpha-acetyltransferase 10, NatA catalytic subunit)
- DCBLD2 (discoidin, CUB and LCCL domain containing 2)
- MYBL2 (MYB proto-oncogene like 2)
- CTPS1 (CTP synthase 1)
- RRM2 (ribonucleotide reductase regulatory subunit M2)
- E2F1 (E2F transcription factor 1)
- PTDSS1 (phosphatidylserine synthase 1)
- DGCR2 (DiGeorge syndrome critical region gene 2)
- FAM120A (family with sequence similarity 120 member A)
- CDC25A (cell division cycle 25A)
- MCM8 (minichromosome maintenance 8 homologous recombination repair factor)
- ITPRIPL1 (ITPRIP like 1)
- NCAPD3 (non-SMC condensin II complex subunit D3)
- CLSPN (claspin)
- MCM10 (minichromosome maintenance 10 replication initiation factor)
- TEDC2 (tubulin epsilon and delta complex 2)
- MSH6 (mutS homolog 6)
- HMBS (hydroxymethylbilane synthase)
- HNRNPAB (heterogeneous nuclear ribonucleoprotein A/B)
- SMC4 (structural maintenance of chromosomes 4)
- ABCB6 (ATP binding cassette subfamily B member 6 (LAN blood group))
- XRCC3 (X-ray repair cross complementing 3)
- EXO1 (exonuclease 1)
- CHST15 (carbohydrate sulfotransferase 15)
- POLD3 (DNA polymerase delta 3, accessory subunit)
- HS6ST2 (heparan sulfate 6-O-sulfotransferase 2)
- CCNE2 (cyclin E2)
- ODF2 (outer dense fiber of sperm tails 2)
- CENPX (centromere protein X)
- HSPA8 (heat shock protein family A (Hsp70) member 8)
- KDELR2 (KDEL endoplasmic reticulum protein retention receptor 2)
